Polysaccharide Psa Responding Cd4 GSE156042 1
Mus musculus, Enrichr library RNAseq Automatic GEO Signatures Mouse

Study: GSE156042
Set type: genes differentially expressed between conditions of a GEO RNA-seq study

Up-regulated or higher (250):
Nkg7, Tkt, Idi1, Uqcr10, Txn1, Nrgn, Atp5pb, Rpl36a-ps2, Bcl2l1, Ssrp1, Hsp90ab1, Ndufab1, Asb2, Acot7, Uhrf1, Tnfrsf9, Psma6, Kif11, Il2ra, Ly6a, Aprt, Atp5pf, Anxa2, Kifc1, Gimap1,
Cox8a, Cdk1, Slc25a5, Ssr2, Eif3h, Igtp, Ccng1, Ccl6, Cyp51, Ctsd, Acsl6, Manf, Srsf1, Atp5f1c, Mcm6, Tnfrsf4, Ifitm3, Gm10177, Tipin, Gm8186, Pgam1, Gm10053, Mcm3, GM20390, Mlec,
Il2rb, Fabp5, Gimap4, Tpx2, Ybx3, Psmb3, Actg1, Gm3851, Tagln2, Dhcr24, Gm7488, Lad1, Aldoa, Anp32b, Rbpj, Gpr68, Ifng, Lgals3, Hnrnpab, Gm10076, Tgtp2, Ybx1, Pcbp1, Ppa1, Gm14681,
S100a10, Mif, Ldha, Lgals1, Lig1, Ccnb1, Ndc80, Plp2, Bcl2a1d, Ifitm2, Stip1, Gm8355, Gmnn, Stat1, Rpn1, Ndfip1, Penk, Cd8a, Cox7a2, Gm10157, Csnk2b, Ccnb2, Tacc3, Smc2, Ywhae,
Ifi47, Calm3, Batf, Aurka, Gapdh, Mt3, Tpt1-ps3, Stard4, Cks2, Tufm, Sdf4, Atp5mc3, Eif5a, Ran, Hnrnpa1, Ccl1, Ppib, Tfdp1, Ppia, Cd200, Gm15427, Cox17, Gbp2, Cbx3, Ube2c,
Rrm1, Ssu72, Ncapd2, Riox2, Plscr1, Fxyd5, Ranbp1, Csf2, Dut, Hspd1, Vdac1, Ebi3, RP24-545I11.1, Nucleolin, Atp2a2, Fdps, C1qbp, Itgb3, Cdca3, Paics, Eno1, Pkm, Gm21596, Cxcr6, Il3,
Alyref, Birc5, Gzmb, Krt17, Phgdh, Stmn1, Ctsw, Cox5a, Dnajc15, Vim, Rps27l, Swi5, Ptprcap, Cd3e, Scd2, Kpna2, Psmb7, Pgk1, Iigp1, Ahcy, Nap1l1, Psma2, Psat1, Dbi, Serpinb9,
Prelid1, Bsg, Tuba1b, Rps26, Pa2g4, Hsp90b1, Atp5if1, Mki67, Rrm2, Cacybp, Zbp1, Selenoh, Tubb5, Rpl14-ps1, Tpm4, Irgm1, Npm1, Mrps6, Ccna2, Nusap1, Podnl1, Bcl2l11, Hmgcs1, Ccl3, Gm5641,
Eif2s1, Nudc, Cldnd1, Ifitm1, Tpi1, Thy1, Septin7, Acsl5, Tnfrsf18, Ywhah, Cd82, Cks1b, Osbpl3, Nabp1, Pcna, Plk1, Cenpe, Gars1, Phb2, Slfn2, Top2a, Serbp1, Mcm5, Fam111a, Clic1,
Cdk2ap1, Kif15, Tcp1, Psmb2, Gm7336, Psma1, Adprh, Cd160, Flnb, Cdk4, Atp5po, Spn, Psmc1, Gm9794, Erhrt-ps, Ddx1, Pclaf, Mcm7, Nono, Kars1, Arl6ip1, Banf1, Hspa8, Slc25a4, Ostf1

Down-regulated or lower (250):
AC149090.1 Ccr9 Acot2 Adam11 Adarb2 Adpgk Ankrd44 Ap1s3 Apoe Arhgap17 Arid1a Arid2 Atf3 Atf4 Atf7ip B4galt6 Baz1a Bcl11a Bcl2 Brd2 Brf1 Bst2 Btg1 Cbarp Cbx4
Ccnl1 Ccr7 Cd209a Cd300a Cd7 Cdk11b Cep63 Cep85 Cfap119 Chd3 Chd7 Chka Clec10a Clk1 Csrnp1 Ctsl Cxcr4 Cybb Cyp4f16 Cytip Ddx3y Dennd2d Dnajb14 Dnase1l3 Dock10
Dtx1 Dusp1 Dusp10 Ebf1 Eif4a2 Ets2 Evi2a Fam43a Fbrsl1 Fbxl2 Fbxo33 Ferry3 Ffar2 Fgd2 Fgr Flt3 Fos Fosb Fosl2 Foxo1 Foxp1 Frat2 Fyn Gadd45b Gm10222
Gm15823 Gm28437 Gm29216 Gmip Gpr132 Grk3 Grn H1f2 H2-Aa H2-Ab1 H2-Eb1 H2-Ob H2-Q4 H2-Q6 H3f3b Hexim1 Hip1r Hivep2 Hsd17b8 Ier2 Ier5 Ier5l Ifngr2 Ifrd1 Igfbp4
Il6ra Il6st Irf2bp2 Itga4 Itgax Itpkb Itpr2 Ivns1abp Jun Junb Kctd12 Kdm6b Kdm7a Kif21b Klf2 Klf4 Klf6 Kmo Kmt2e Lmo4 Sap25 Lrp8 Lyn Maml2 Marchf7
Marcks Mef2c Mef2d Mettl17 Mideas Mob4 Mpeg1 mt-Atp6 mt-Atp8 mt-Co1 mt-Co2 mt-Co3 mt-Cytb mt-Nd1 mt-Nd2 mt-Nd3 mt-Nd4 mt-Nd5 mt-Nd6 Mycbp2 Nav1 Nfkbia Nfkbid Nopchap1 Npepps
Nr4a1 Nr4a3 Nuak2 Nxf1 Ogfrl1 Id3 Oser1 P2ry10 Pde4b Per1 Pias1 Pim1 Pim3 Pip4k2a Pip4p1 Pirb Plaur Plbd1 Plcb2 Pld4 Plekho1 Pmaip1 Pmel Pnrc1 Ppp1r15a
Prkcb Prkcd Ptp4a1 Ramp1 Rasa3 Rasa4 Rasgef1b Rasgrp2 Rbm39 Rel Rgs2 Rhob Ripor2 Zfp36 Rogdi RP24-560O24.2 Rpgrip1 Rps27 S1pr1 Sell Sema4b Sertad1 Setd1b Sgip1 Siglecg
Siglech Sik1 Sirpa Ski Slc12a7 Slc20a1 Slc38a2 Slc44a2 Slc49a4 Son Sox4 Spty2d1 Ssh2 St8sia4 Stard5 Stk17b Suco Syk Tacc1 Tbc1d4 Tbc1d8 Tcf4 Tcf7l2 Tcirg1 Tecpr1
Tgif1 Themis2 Timmdc1 Tmem131l Tmem184a Tnfaip3 Tnrc6c Trib1 Trib2 Trmt10a Tsc22d1 Tsc22d3 Tspan13 Txnip Ubn2 Unc93b1 Usp3 Uvrag Vps37b Wdfy4 Zbtb10 Zbtb20 Zbtb44 Zfp36l2 Zranb1
